Gene set: proguanil-2944
Species: Homo sapiens
Database: Harmonizome dataset CMAP Signatures of Differentially Expressed Genes for Small Molecules
Set type: small molecule perturbation
Association: gene-small molecule associations by differential expression of gene following small molecule perturbation
Measurement: gene expression by microarray

Increased expression (99):
ABHD6, ADCY9, AGGF1, ALKBH1, AP5S1, APC, ARIH2, ATG3, BCAR3, BCR, BLVRB, CAMSAP2, CAT, CBLB, CCSER2, CD84, CMAHP, CNOT3, COG5, CTIF, DCTN1, DHX30, DVL1, EEF2KMT, EPHB3,
FAM50B, FAS, FBXL6, FBXW4P1, FCMR, FMO5, FOXO4, GAS2L1, GSK3A, HDAC7, HS3ST1, HTRA2, HYAL2, ICAM1, IGFLR1, IL6ST, ITGAM, KIF2A, L3MBTL1, LDLRAD4, LIG4, LSM4, LTB4R, MET, MFSD6,
MR1, MT1HL1, MTMR2, MUC1, NIPBL, NLRP3, NTSR1, PADI2, PAFAH2, PATZ1, PLA2G7, PLAU, PMCH, PPIL2, PPP3R1, PTPN11, PTPRN2, RAD54B, RASGRP2, RBFOX2, RGS5, RPL10L, RPS2, RUSF1, RWDD3,
RXRB, SIK3, SLC25A44, SLC37A4, SLC4A4, SMAD3, SNRPN, SRD5A1, STAT2, TCF4, TCN1, THBS3, THTPA, TJAP1, TMEM254, TRPS1, UCN, UGCG, ULK2, ZEB1, ZNF428, ZNF639, ZNF695, ZNF783

Decreased expression (97):
- MYO19 (myosin XIX)
- H1-4 (H1.4 linker histone, cluster member)
- HYAL3 (hyaluronidase 3)
- BTNL3 (butyrophilin like 3)
- ZNF37BP (zinc finger protein 37B, pseudogene)
- RAB3IL1 (RAB3A interacting protein like 1)
- LRRC20 (leucine rich repeat containing 20)
- FBXL7 (F-box and leucine rich repeat protein 7)
- TIMP2 (TIMP metallopeptidase inhibitor 2)
- PLSCR4 (phospholipid scramblase 4)
- LPAR4 (lysophosphatidic acid receptor 4)
- NCS1 (neuronal calcium sensor 1)
- GDPD3 (glycerophosphodiester phosphodiesterase domain containing 3)
- CILK1 (ciliogenesis associated kinase 1)
- ALOX12 (arachidonate 12-lipoxygenase, 12S type)
- YPEL1 (yippee like 1)
- EHD3 (EH domain containing 3)
- DUSP8 (dual specificity phosphatase 8)
- DNAH17 (dynein axonemal heavy chain 17)
- CTNNBIP1 (catenin beta interacting protein 1)
- IPPK (inositol-pentakisphosphate 2-kinase)
- REEP4 (receptor accessory protein 4)
- CPTP (ceramide-1-phosphate transfer protein)
- AOAH (acyloxyacyl hydrolase)
- JADE3 (jade family PHD finger 3)
- VCPIP1 (valosin containing protein interacting protein 1)
- KLK5 (kallikrein related peptidase 5)
- KLF1 (KLF transcription factor 1)
- FLT4 (fms related receptor tyrosine kinase 4)
- ITPKC (inositol-trisphosphate 3-kinase C)
- NDE1 (nudE neurodevelopment protein 1)
- GNG4 (G protein subunit gamma 4)
- SCD5 (stearoyl-CoA desaturase 5)
- CES3 (carboxylesterase 3)
- DZANK1 (double zinc ribbon and ankyrin repeat domains 1)
- MAGOH2P (mago homolog 2, pseudogene)
- CWC25 (CWC25 spliceosome associated protein)
- TAB1 (TGF-beta activated kinase 1 (MAP3K7) binding protein 1)
- CNR2 (cannabinoid receptor 2)
- CST3 (cystatin C)
- C1orf105 (chromosome 1 open reading frame 105)
- AEN (apoptosis enhancing nuclease)
- FOXRED2 (FAD dependent oxidoreductase domain containing 2)
- CUX2 (cut like homeobox 2)
- MUL1 (mitochondrial E3 ubiquitin protein ligase 1)
- CCL27 (C-C motif chemokine ligand 27)
- XKR8 (XK related 8)
- MX1 (MX dynamin like GTPase 1)
- HP (haptoglobin)
- IFIT1 (interferon induced protein with tetratricopeptide repeats 1)
- ITGB7 (integrin subunit beta 7)
- TRAF1 (TNF receptor associated factor 1)
- ZNF574 (zinc finger protein 574)
- GEM (GTP binding protein overexpressed in skeletal muscle)
- FBXO31 (F-box protein 31)
- LIMD2 (LIM domain containing 2)
- MINDY3 (MINDY lysine 48 deubiquitinase 3)
- MREG (melanoregulin)
- PIAS3 (protein inhibitor of activated STAT 3)
- GIPC1 (GIPC PDZ domain containing family member 1)
- GNA12 (G protein subunit alpha 12)
- IFIT2 (interferon induced protein with tetratricopeptide repeats 2)
- PNOC (prepronociceptin)
- CDK3 (cyclin dependent kinase 3)
- COL9A2 (collagen type IX alpha 2 chain)
- RPL23AP32 (ribosomal protein L23a pseudogene 32)
- GRAMD1B (GRAM domain containing 1B)
- CFP (complement factor properdin)
- ABCB4 (ATP binding cassette subfamily B member 4)
- TTLL1 (TTL family tubulin polyglutamylase complex subunit L1)
- PADI1 (peptidyl arginine deiminase 1)
- RNF126P1 (ring finger protein 126 pseudogene 1)
- BBOF1 (basal body orientation factor 1)
- ZNF552 (zinc finger protein 552)
- SPR (sepiapterin reductase)
- SHPK (sedoheptulokinase)
- RETN (resistin)
- FGL2 (fibrinogen like 2)
- ACAD10 (acyl-CoA dehydrogenase family member 10)
- FDXR (ferredoxin reductase)
- NDUFA1 (NADH:ubiquinone oxidoreductase subunit A1)
- H2AC14 (H2A clustered histone 14)
- PLA2G15 (phospholipase A2 group XV)
- STARD13 (StAR related lipid transfer domain containing 13)
- ZNF701 (zinc finger protein 701)
- GPR22 (G protein-coupled receptor 22)
- TNFSF14 (TNF superfamily member 14)
- BATF (basic leucine zipper ATF-like transcription factor)
- C22orf46P (chromosome 22 open reading frame 46, pseudogene)
- OXCT2 (3-oxoacid CoA-transferase 2)
- SSBP3 (single stranded DNA binding protein 3)
- DUSP2 (dual specificity phosphatase 2)
- ACP3 (acid phosphatase 3)
- LTB (lymphotoxin beta)
- HOXA1 (homeobox A1)
- PFKFB4 (6-phosphofructo-2-kinase/fructose-2,6-biphosphatase 4)
- NBEA (neurobeachin)
